CPC013 VCAP 24H-BRD-U68942961-10.0
Homo sapiens, Enrichr library LINCS L1000 Chem Pert

Set type: genes differentially expressed after treatment with a drug or compound
Resource: https://clue.io/

Up-regulated or higher (59):
ADAM23, AKIRIN2-AS1, AKR1A1, AKT1, ALDH1A3, ANGPT2, APOOL, ASIC2, ASS1, ATN1, ATXN10, BET1, CALU, CAPN10, CAPZA2, CCDC106, CDC45, CDK2, CDKN2D, CHRDL1, COL2A1, CRTC3, CRY2, CTBP2, DTNA,
EDEM2, FAM131B, GNB5, GPR88, GYG2, HAVCR1, HTR5A, IL22RA1, IL2RB, IL6ST, INTS3, ITGBL1, LEPR, LILRB3, MAPKBP1, MIA2, NOTCH1, NOX4, NPHS1, OSGIN1, PCBD1, PDE4DIP, PRG4, PSMA7, PTPN21,
RREB1, SORBS3, TAX1BP3, TCF12, TCP10L, TDRD3, TIMELESS, ULK2, ZNF473

Down-regulated or lower (114):
ABHD5, ACTR5, ADAM5, AFF1, AGXT, AK2, AKAP13, AMD1, ANAPC5, ANKRD13C-DT, ANKRD27, ANKRD36BP2, ANXA11, APEH, ARHGAP25, ARMC8, ASB1, ASGR2, ASIC1, ATP5MJ, ATP6V0C, ATP8B4, ATP9A, BAD, BCAR3,
BCL6, BOP1, BRCA2, BTN3A1, C19orf53, C2CD2, CACFD1, CACNA1I, CACNG2, CALY, CAPNS1, CCNH, CD33, CDC14B, CDKL3, CDKL5, CENPN, CEP43, CES3, CHD3, CHIC2, CHL1, CLASP2, CMPK1, CNIH1,
CNOT4, COA1, COCH, CPNE3, CRYBB1, CSNK2A2, DAXX, DCAKD, DCSTAMP, DDOST, DKC1, DNAH17, DNAJC4, DSP, DUSP3, ELK4, ENPP1, ETV7, FAP, FBXL6, FERMT2, FGFR2, FOLH1, FRAT1, GABRG2,
GPATCH3, GPR85, GRIA3, GRK3, GRN, H2BC5, HAP1, HPGDS, IGF2R, ITGA6, KIFBP, KRIT1, LAGE3, LSR, LYRM1, MAPKAPK2, ME2, MYL9, NIBAN1, NUP160, ODR4, OXCT1, P4HA2, PGRMC1, PKD1L1-AS1,
PSME2, RAI14, RECK, SATB1, SLC35F2, SUB1, TARBP1, TIMM17B, TMEM242, TPD52L2, YJU2, ZC2HC1C, ZMYM2, ZNF862
